Gene set: CSF3
Species: Homo sapiens
Database: Harmonizome dataset LINCS L1000 CMAP CRISPR Knockout Consensus Signatures
Description: colony stimulating factor 3 (granulocyte). The protein encoded by this gene is a cytokine that controls the production, differentiation, and function of granulocytes. The active protein is found extracellularly. Alternatively spliced transcript variants have been described for this gene. [provided by RefSeq, May 2010] (NCBI Entrez Gene Database, 1440)
Link: https://ncbi.nlm.nih.gov/gene/1440
Set type: gene perturbation
Association: gene-gene associations by differential expression of gene A following perturbation of gene B
Measurement: gene expression by L1000 assay

Increased expression (250):
CHAC1, LCN2, DNAJA3, SRC, HERPUD1, SSBP2, RPS4Y1, S100A8, SERPINB2, PLOD2, DPP4, P3H2, NID2, PLBD1, MYO6, ADM, DAPK1, PPP1R3C, PDZK1IP1, PLAAT3, HTRA1, CHI3L1, VCAM1, FXYD2, HSPB1,
TIMM22, S100A9, IPO13, FST, GSAP, ABCC4, CA12, GMPR, S100A12, AKR1C3, TSPO, BAMBI, VNN1, PLS3, CXCL10, HBD, MEIS2, SULT1C2, PAN2, PITX3, KANK1, PRUNE2, G0S2, FOXD1, FGFR1,
CRISP3, NPY, NVL, UCHL1, KLK10, GATA6, NXN, BMP4, EHD2, GATM, WASHC4, AMOTL2, DKK1, BICC1, GLDC, IFITM2, COBLL1, ASS1, TUFT1, BTF3P11, RAB3B, CXCL11, FLRT3, GLS, HS2ST1,
ERAP2, TNFSF4, ACSL1, BIN1, NAV3, MAPKBP1, MSRB1, DDIT3, CRYAB, ANXA4, CXCL9, POLR2D, SLC3A1, UBE2L6, ELANE, LAMC1, TFPI2, NPR3, PKD2, COL1A2, ALDH2, MYOF, COLEC12, STAT1, KLK11,
LOX, IFI44L, GJA1, SCN3A, IGLL1, GBE1, IFIT3, AMIGO2, PXDN, COL5A2, ARHGEF28, TRIM16, BHMT, BCAT2, TALDO1, DNTT, CRCT1, PPL, GALNT1, HERC6, IFIT5, ARMCX1, PDZRN3, DCT, TWIST1,
WNT5B, VEGFC, CTNND1, KAZN, MLLT3, HOXC10, PYGB, NPR2, SCMH1, FCN1, ALDH1A1, ZIC1, ALDH4A1, SOCS2, ARL2, EFEMP1, STK38, HERC5, FAM193B, COL9A2, TPSAB1, AHNAK2, HPSE, PDGFRA, PRRG1,
PPP1R1A, AOC1, RHOD, IFIT1, SLC17A3, GULP1, GNG11, DDR2, CPM, PSMB9, PRKD1, AKR1C2, RBPMS, H1-0, SYNE3, KCTD12, IFI6, CALML3, COMP, AKR1C1, GBP1, MTCL1, WNT5A, CRYM, CD38,
KCNJ15, APOL2, DCN, ELF3, CTBP2, EMX2, NQO1, ACSM3, CDR2L, APOL1, LGR5, HDAC9, AKT3, SLC12A8, TNFAIP2, C1GALT1, VTCN1, ALDH8A1, TFF2, CASP10, DENND2B, CTSV, DEGS1, CLCN7, IFITM3,
BNC2, NRCAM, ENAH, ADGRG6, CKAP4, PRRX2, TNFAIP8, KDM5D, PRG2, BHMT2, CLTB, FADS1, DDAH1, COL5A1, STK3, ALDH7A1, PLK2, CTSG, CUEDC1, GAS1, SMS, AOPEP, RAB3IL1, TM4SF4, TJP2,
SNHG14, ABCC1, TSPAN15, DSE, OVGP1, ANKRD27, SPINK1, USP48, SPOCK1, GSTM3, RRS1, ASRGL1, KDELR3, RDH11, NSG1, ALDH1A3, MGRN1, MID1, ITGA8, PRPF4, DEPP1, LOXL2, USP18, AKAP8, AK1

Decreased expression (249):
SELENOP, SPRED2, AQP3, AREG, CYP4B1, FABP4, RGCC, CHN1, SPARCL1, A2M, KRT19, ADO, KRT18, EGR2, GLUL, MCL1, APOLD1, SLC39A6, LINC00623, SLC26A3, DAXX, TCIM, NPY1R, OLFM1, PIP,
VWF, CH25H, ACKR1, HCRT, GNAS, CXCL13, MBOAT7, TPBG, PCDH17, TFF1, PEA15, IGF1, ANOS1, THBD, FGF13, MAGEA3, TFF3, EDN3, AQP1, MYH11, RASSF2, TAGLN2, SHC1, TGM2, DLG5,
PDE4B, ID1, CFD, SCAMP1, NTRK2, PDE2A, GDE1, GNA13, DNAJC12, ZYX, CDH5, CCL14, UCP2, BPIFA1, FABP1, PEG3, REL, SERPINA3, SCGB1A1, ALCAM, CPE, BCL6, PDAP1, COL15A1, SELENBP1,
TSC22D1, ASAP1, TSPAN13, RGS5, SLC5A6, HSPA4, KPNA4, AZGP1, HOPX, PODXL, ST3GAL5, RAB21, TAF9B, HSPH1, ALDH5A1, SFRP1, SDC2, GOLGA8A, EPCAM, TAGLN, EIF4G1, EXOC5, INSR, EIF5, RNF167,
IFNGR1, PDK4, CRKL, FKBP5, CHGB, CLCA4, EPAS1, GTF2I, DENND1B, CASP2, FGFR2, EDNRB, PRNP, CTNNA2, GPM6A, IL27RA, RAB11FIP1, PLVAP, NEBL, SEMA3C, CD93, KIAA0040, NR4A3, MMP3, GPM6B,
IL6, CREM, BZW1, FCGBP, XIC, TNS1, TGFBR2, TMEM204, ELK3, CTTN, SLC30A1, CLIC2, ETS1, ZNF652, KRT7, HSPD1, LPP, PRDX2, ANKS1B, CLIC5, CXADR, LSM5, CCDC88A, ZBTB16, ENTPD1,
RNF125, NCAM1, ADGRF5, ADGRL4, PCSK5, IL17RB, CLDN7, COL14A1, SLC20A1, CLDND1, LPCAT1, CYRIA, GPD1L, SLC22A4, LRIG1, MOCOS, SRSF1, ELAPOR1, GRB7, PID1, KRT13, RPS6KA2, NDRG2, CCL21, HHEX,
ITPR1, F13A1, ST6GAL1, PALLD, PHLDA1, STAT3, MAN1A1, LMAN1, SEC14L1, TPD52, PELO, DHRS11, CD209, ADH1B, SLC39A8, SCGB2A2, RNF14, RASGRP3, PLTP, MAF, HECA, MREG, SUCLG2, CRABP1, UFC1,
ALPL, RGS13, ARAP2, RAMP2, CDC42SE1, MAN2A1, OLA1, SORD, GPC3, ATG5, TFPI, FAM169A, HLA-DQA1, IMPDH2, ADH1C, GATAD2A, TCF4, MUC2, EMCN, CALCRL, CD40, EEF1A2, CSPG5, ZWILCH, B3GALNT1,
ELL2, CLU, GALNT3, ARNT2, EIF2S3, MSMB, RUBCNL, WFS1, COPA, NRBF2, SNX13, MFSD6, RUNX3, FADD, VEGFD, RNF19A, LDB2, CRABP2, FRZB, NLGN4X, NES, ABHD6, TIE1, GDI2
